Gene set: CPC013 HCC515 6H-BRD-K66254772-10.0
Species: Homo sapiens
Database: Enrichr library LINCS L1000 Chem Pert
Set type: genes differentially expressed after treatment with a drug or compound
Resource: https://clue.io/

Up-regulated or higher (37):
- AKAP9 (A-kinase anchoring protein 9)
- ALDH1A3 (aldehyde dehydrogenase 1 family member A3)
- ALG12 (ALG12 alpha-1,6-mannosyltransferase)
- APEH (acylaminoacyl-peptide hydrolase)
- AURKA (aurora kinase A)
- BOP1 (BOP1 ribosomal biogenesis factor)
- BTNL2 (butyrophilin like 2)
- C1orf56 (chromosome 1 open reading frame 56)
- CD44 (CD44 molecule (IN blood group))
- CLTB (clathrin light chain B)
- CNNM3 (cyclin and CBS domain divalent metal cation transport mediator 3)
- CYP2R1 (cytochrome P450 family 2 subfamily R member 1)
- DEXI (Dexi homolog)
- DICER1 (dicer 1, ribonuclease III)
- EDEM3 (ER degradation enhancing alpha-mannosidase like protein 3)
- ESR1 (estrogen receptor 1)
- FN1 (fibronectin 1)
- GYG2 (glycogenin 2)
- HSP90B1 (heat shock protein 90 beta family member 1)
- HSPH1 (heat shock protein family H (Hsp110) member 1)
- IGFBP1 (insulin like growth factor binding protein 1)
- IGHM (immunoglobulin heavy constant mu)
- INSL4 (insulin like 4)
- ITGA2B (integrin subunit alpha 2b)
- KAT7 (lysine acetyltransferase 7)
- KHDRBS3 (KH RNA binding domain containing, signal transduction associated 3)
- LYRM1 (LYR motif containing 1)
- MELK (maternal embryonic leucine zipper kinase)
- NREP (neuronal regeneration related protein)
- PHGDH (phosphoglycerate dehydrogenase)
- PPP2R5B (protein phosphatase 2 regulatory subunit B'beta)
- PTK2B (protein tyrosine kinase 2 beta)
- RENBP (renin binding protein)
- RETREG2 (reticulophagy regulator family member 2)
- UTP14A (UTP14A small subunit processome component)
- WASHC3 (WASH complex subunit 3)
- ZNF586 (zinc finger protein 586)

Down-regulated or lower (55):
- ADH5 (alcohol dehydrogenase 5 (class III), chi polypeptide)
- AKR1C1 (aldo-keto reductase family 1 member C1)
- APOF (apolipoprotein F)
- ARSD (arylsulfatase D)
- ASAP3 (ArfGAP with SH3 domain, ankyrin repeat and PH domain 3)
- BAHCC1 (BAH domain and coiled-coil containing 1)
- BEX4 (brain expressed X-linked 4)
- BHLHE40 (basic helix-loop-helix family member e40)
- BLNK (B cell linker)
- BLOC1S1 (biogenesis of lysosomal organelles complex 1 subunit 1)
- CARMIL1 (capping protein regulator and myosin 1 linker 1)
- CCDC40 (coiled-coil domain 40 molecular ruler complex subunit)
- CD3E (CD3 epsilon subunit of T-cell receptor complex)
- CDC14B (cell division cycle 14B)
- CNOT4 (CCR4-NOT transcription complex subunit 4)
- CPSF7 (cleavage and polyadenylation specific factor 7)
- CYP4F3 (cytochrome P450 family 4 subfamily F member 3)
- DLEC1 (DLEC1 cilia and flagella associated protein)
- DSC3 (desmocollin 3)
- EMC7 (ER membrane protein complex subunit 7)
- FAIM (Fas apoptotic inhibitory molecule)
- FGA (fibrinogen alpha chain)
- FRZB (frizzled related protein)
- GM2A (ganglioside GM2 activator)
- GP9 (glycoprotein IX platelet)
- HESX1 (HESX homeobox 1)
- HLA-DRA (major histocompatibility complex, class II, DR alpha)
- IL1R1 (interleukin 1 receptor type 1)
- ITGB4 (integrin subunit beta 4)
- LAMB4 (laminin subunit beta 4)
- MTMR8 (myotubularin related protein 8)
- NALF2 (NALCN channel auxiliary factor 2)
- NIPSNAP1 (nipsnap homolog 1)
- NMT1 (N-myristoyltransferase 1)
- NRSN2 (neurensin 2)
- NRTN (neurturin)
- OGFRL1 (opioid growth factor receptor like 1)
- OPRM1 (opioid receptor mu 1)
- PHKB (phosphorylase kinase regulatory subunit beta)
- PTPRC (protein tyrosine phosphatase receptor type C)
- RREB1 (ras responsive element binding protein 1)
- SLC26A1 (solute carrier family 26 member 1)
- SMNDC1 (survival motor neuron domain containing 1)
- SOX11 (SRY-box transcription factor 11)
- SPAG7 (sperm associated antigen 7)
- TACC2 (transforming acidic coiled-coil containing protein 2)
- TMT1A (thiol methyltransferase 1A)
- TRIB3 (tribbles pseudokinase 3)
- XBP1 (X-box binding protein 1)
- ZNF783 (zinc finger protein 783)
- ZNF787 (zinc finger protein 787)
- ZNF79 (zinc finger protein 79)
- ZNHIT2 (zinc finger HIT-type containing 2)
- ZNHIT3 (zinc finger HIT-type containing 3)
- ZNHIT6 (zinc finger HIT-type containing 6)
